# Rare Variability Drug-Induced Mode GSE97679 2

Organism: Homo sapiens
Source: Enrichr library RNAseq Automatic GEO Signatures Human
Set type: genes differentially expressed between conditions of a GEO RNA-seq study

Up-regulated or higher (250):
APOLD1, BFSP1, SNED1, MME, PPFIA2, APCDD1, LMO7, COL6A1, BIRC3, EPHA4, FZD7, COL6A2, PHKA1, MLC1, SOD3, F2R, RNF152, TMX4, CERKL, CEP290, RCN1, FHL1, CENPE, FGFR1, CDR2,
SLCO5A1, PDGFRB, KIFC2, RTEL1, PTX3, ANKRD12, GOLGA4, SLC16A6, EGFR, CCND1, PTPRU, TRIM47, RP11-302M6.4, STK32B, DDAH1, NFE2L3, GUCY1A2, EDIL3, LIFR, DCN, IL34, HK1, SHROOM3, PDGFRL, SLC29A2,
JADE1, LUM, OLFML3, CTHRC1, VCL, TGFBR1, CHST2, CCDC88A, CRIM1, BOD1L1, PCOLCE, GPR68, HDAC9, GALNT7, HDAC7, ITGA1, ARL4C, CNKSR3, CTD-2132N18.3, IL17REL, CADM1, PEG10, TOX2, MYLK, TMEM119,
DCLK2, STRCP1, CCDC80, MYOF, PTPN14, LFNG, MYC, RGS2, ZEB1, DLX2, BGN, RP11-745O10.4, PDGFC, PTPRF, ADM, PTGS2, PLEKHS1, FLT1, IQGAP2, UACA, MTSS1, C2CD2, EHD3, PRKCA, TXNRD1,
FCMR, SEL1L3, SQLE, RASL11A, SLCO4A1, NHSL2, ADAMTS7, ITGA3, TPM1, LOXL2, DHCR7, IQCJ-SCHIP1, EPHA2, RND3, ITGB8, TGFB1, PRRX1, MRC2, DHFRP1, ADAMTS1, LYPD6, TMEM132A, KITLG, LTBP2, AQP1,
DGLUCY, BICC1, ARC, FGFRL1, AXL, ANKRD26, ABI3BP, VIPR1, SEPTIN11, PTGER4, BCAT1, EHD2, ETV1, RBM47, ETV4, COL12A1, ERRFI1, PZP, CPA4, SENP3-EIF4A1, LSP1, SLC7A11, PRSS12, LPAR1, STK17B,
MNX1, ITGA4, TGM2, VEGFC, COL3A1, WNT5A, COL5A1, IGFBP2, ITGA11, PCDH18, KIAA1217, MMP16, PI4K2B, PDE3A, IGFN1, NID2, CLDN11, ANGPT1, CALD1, AHRR, DPYSL2, GPR176, SYNM, TIMP3, COL6A3,
LTBP1, GNL3LP1, FGF5, DNAJC6, NR2F1, NEGR1, FAT4, FBN1, CEP250, PLCXD2, FSCN1, ROCK2, MICAL2, KIF26B, BIN1, RAB31, SLIT2, TNFRSF10B, GBP1, IL11, PDGFA, AHR, SPRY4, USP53, VAT1L,
TPR, PRSS35, ARHGAP22, DUSP4, EYA1, KCNJ2, GOLGB1, ACTN1, MAGI1, DPYD, TNC, ABLIM1, ZDHHC23, THRB, FOSL1, SERTAD4, PRSS33, CRISPLD2, DBNDD1, SYNJ2, TFAP2C, SH3TC1, PRSS23, EID3, THBS1,
SETBP1, PID1, SNTB1, SYNE3, KCNK2, EIF5B, ADGRL2, SEMA3A, STC2, CENPF, PPP1R14C, ITGB5, SYTL2, CMKLR1, LDLR, FLNC, TRIM16, SSC5D, FLI1, SLC9A3, TIPARP, HMGA2, RAPH1, GCNT1, CORO2B

Down-regulated or lower (250):
DUSP22, PAQR8, EOMES, H2AJ, TMPRSS5, SRSF8, GPM6B, SMIM29, RAPGEF1, BHLHE41, BHLHE22, SATB1, EMP1, ABHD17B, TMEM51, BATF2, SRPX, PARP9, FNDC10, TSC22D1, AL513122.1, FN3K, TRAK1, ARHGEF10L, H1-9P,
EGLN3, TMOD1, ITLN2, TM4SF19-DYNLT2B, C11orf96, CYP27A1, RP11-544M22.13, SOCS6, PCDH1, CFAP61, IGSF8, SIDT2, CXXC5, FAM222A, PLP1, PIR, CAPN3, BAIAP2L1, IGLON5, MPZ, PROS1, SEPTIN4, TMEM140, OVOS2P, ARHGAP31,
PRND, SMAD9, ABL1, CDH3, SYNPR, MFGE8, TUBB4A, PDP1, MATN2, AGPAT2, DIPK1B, SEMA7A, STARD10, IL1RAP, FSTL1, GPR137B, TBC1D7, SNAI2, ATAD1, MOB3B, TUBB2A, REEP6, CNPPD1, CBX7, PRELP,
BBC3, TNFRSF21, RTP4, BAIAP2, GPR143, BTG1, BCL2A1, TMBIM4, CNP, ASAH1, LRGUK, ATP6V1B2, ING4, TUBA1A, VWA5A, MAP3K6, ITPKB, KCTD7, ARRDC4, CADPS, GLA, TSPAN15, ALAD, TGFBR2, MTCL3,
TPMT, CTSC, CCN2, RAB32, TYRP1, ID2, STX7, SOCS3, BCL2L11, CEBPD, MXI1, SMOX, FAM167B, MYRF, IFI16, SLC2A3, TFEB, SLC24A5, DTX1, IRF9, EEIG1, GPRC5A, YPEL4, ISG20, RAB3C,
ST8SIA6, TRIM63, PRIMA1, PPP2R5B, TERT, CHCHD6, C1RL, ZNF536, PLCL2, LNX2, EFNA1, LARGE1, LAMA5, LNP1, IFI6, EGFL7, MREG, LRRC8A, PMEL, SYT7, SIRPA, PHACTR1, MRPL44, RFTN2, EPS8L2,
HOXB13, CDC42EP4, C21orf91, CTD-2550O8.5, AIF1L, CDK2, YPEL1, CYSTM1, TXNIP, LGALS3, CRYL1, STK32A, UBALD2, LMTK1, AC092651.1, EPAS1, PLEKHO2, RP11-572P18.1, FBXL7, LPCAT3, ANGPTL2, KCNAB1, HSPA12A, SLC2A1, MLANA,
RP11-697N18.3, TANGO6, CADM4, UST, KDM1B, RHOJ, BMP7, SLC41A3, TBC1D2B, SEMA4B, STAC, RUNX1, MINDY1, ST6GALNAC3, UNC5C, FBLN7, ADGRB3, MAGEH1, ZNF185, IMMP2L, GSTT1, DIPK1C, PDZD2, PRICKLE2, LPIN1,
RP11-727A23.1, SMAD6, MAFB, TTYH2, IL13RA1, CCSAP, RXRG, TAGLN, NBL1, SLC45A2, AP1S2, LRIG3, IRF7, PMP22, ID4, FSTL3, GYG2, MYO16, PAPSS2, SOX13, SPRYD3, CX3CL1, TSPAN10, MAF, NATD1,
SLC9A1, HEMK2, BCL6, KNDC1, STAT5A, GJA3, SAMD11, EDNRB, SLC6A6, RAB27A, IGSF3, NANOS1, PTTG1IP, ATP6V0A1, LINGO1, HDHD3, TSPAN9, AC009065.1, STAT3, CITED1, KCNN2, SLC5A10, CTSK, GABRA5, HEBP1

Study: GSE97679
